Gene set: BRD-K84106030_-666_MCF7_6.0_h_10.0_um
Species: Homo sapiens
Database: Harmonizome dataset LINCS L1000 CMAP Signatures of Differentially Expressed Genes for Small Molecules
Set type: small molecule perturbation
Association: gene-small molecule associations by differential expression of gene following small molecule perturbation
Measurement: gene expression by L1000 assay

Increased expression (59):
- 1060P11.3
- ACP3 (acid phosphatase 3)
- ACP5 (acid phosphatase 5, tartrate resistant)
- ALOX5 (arachidonate 5-lipoxygenase)
- ARG2 (arginase 2)
- ASNS (asparagine synthetase (glutamine-hydrolyzing))
- ATF4 (activating transcription factor 4)
- BID (BH3 interacting domain death agonist)
- CA2 (carbonic anhydrase 2)
- CD40 (CD40 molecule)
- CD74 (CD74 molecule)
- CDH1 (cadherin 1)
- CFD (complement factor D)
- CHAC1 (ChaC glutathione specific gamma-glutamylcyclotransferase 1)
- CHMP4A (charged multivesicular body protein 4A)
- CX3CL1 (C-X3-C motif chemokine ligand 1)
- CXCL5 (C-X-C motif chemokine ligand 5)
- DAXX (death domain associated protein)
- DDIT3 (DNA damage inducible transcript 3)
- DDIT4 (DNA damage inducible transcript 4)
- H1-0 (H1.0 linker histone)
- H2AC6 (H2A clustered histone 6)
- H2BC8 (H2B clustered histone 8)
- HBD (hemoglobin subunit delta)
- HERPUD1 (homocysteine inducible ER protein with ubiquitin like domain 1)
- HES1 (hes family bHLH transcription factor 1)
- HSPA1A (heat shock protein family A (Hsp70) member 1A)
- KRT81 (keratin 81)
- LXN (latexin)
- LYZ (lysozyme)
- MAP7 (microtubule associated protein 7)
- MARS1 (methionyl-tRNA synthetase 1)
- MCOLN1 (mucolipin TRP cation channel 1)
- MMP12 (matrix metallopeptidase 12)
- MSMB (microseminoprotein beta)
- OLFM4 (olfactomedin 4)
- OSBPL10 (oxysterol binding protein like 10)
- PCK2 (phosphoenolpyruvate carboxykinase 2, mitochondrial)
- PLIN2 (perilipin 2)
- PSAT1 (phosphoserine aminotransferase 1)
- QPCT (glutaminyl-peptide cyclotransferase)
- RARRES1 (retinoic acid receptor responder 1)
- REG1A (regenerating family member 1 alpha)
- SHMT2 (serine hydroxymethyltransferase 2)
- SST (somatostatin)
- ST6GALNAC5 (ST6 N-acetylgalactosaminide alpha-2,6-sialyltransferase 5)
- STC2 (stanniocalcin 2)
- TBX3 (T-box transcription factor 3)
- TESK1 (testis associated actin remodelling kinase 1)
- TGFBI (transforming growth factor beta induced)
- TMEM158 (transmembrane protein 158)
- TMEM176B (transmembrane protein 176B)
- TMEM47 (transmembrane protein 47)
- TRIB3 (tribbles pseudokinase 3)
- TSC22D1 (TSC22 domain family member 1)
- TYROBP (transmembrane immune signaling adaptor TYROBP)
- VEGFA (vascular endothelial growth factor A)
- WARS1 (tryptophanyl-tRNA synthetase 1)
- XPNPEP1 (X-prolyl aminopeptidase 1)

Decreased expression (48):
- BIRC5 (baculoviral IAP repeat containing 5)
- COL4A5 (collagen type IV alpha 5 chain)
- COL5A1 (collagen type V alpha 1 chain)
- CPNE3 (copine 3)
- CRISP3 (cysteine rich secretory protein 3)
- CX3CR1 (C-X3-C motif chemokine receptor 1)
- DAB2 (DAB adaptor protein 2)
- DKK1 (dickkopf Wnt signaling pathway inhibitor 1)
- DMD (dystrophin)
- EGR3 (early growth response 3)
- FOLR1 (folate receptor alpha)
- GALNT10 (polypeptide N-acetylgalactosaminyltransferase 10)
- HERC5 (HECT and RLD domain containing E3 ubiquitin protein ligase 5)
- HPGD (15-hydroxyprostaglandin dehydrogenase)
- IFI44L (interferon induced protein 44 like)
- LAPTM4B (lysosomal protein transmembrane 4 beta)
- LPL (lipoprotein lipase)
- MAGEA3 (MAGE family member A3)
- MAGEA6 (MAGE family member A6)
- MARCKS (myristoylated alanine rich protein kinase C substrate)
- MEIS1 (Meis homeobox 1)
- MUC1 (mucin 1, cell surface associated)
- MYO6 (myosin VI)
- NPIPB3 (nuclear pore complex interacting protein family member B3)
- NQO1 (NAD(P)H quinone dehydrogenase 1)
- NUSAP1 (nucleolar and spindle associated protein 1)
- PAICS (phosphoribosylaminoimidazole carboxylase and phosphoribosylaminoimidazolesuccinocarboxamide synthase)
- PCLAF (PCNA clamp associated factor)
- PDZD2 (PDZ domain containing 2)
- PEG10 (paternally expressed 10)
- PFN2 (profilin 2)
- PIP (prolactin induced protein)
- PLAC8 (placenta associated 8)
- PLAGL1 (PLAG1 like zinc finger 1)
- PODXL (podocalyxin like)
- RDX (radixin)
- S100A2 (S100 calcium binding protein A2)
- S100A9 (S100 calcium binding protein A9)
- SATB1 (SATB homeobox 1)
- SLPI (secretory leukocyte peptidase inhibitor)
- SMC1A (structural maintenance of chromosomes 1A)
- SNRPE (small nuclear ribonucleoprotein polypeptide E)
- SPINK1 (serine peptidase inhibitor Kazal type 1)
- STK26 (serine/threonine kinase 26)
- TKT (transketolase)
- TSPAN3 (tetraspanin 3)
- TXN (thioredoxin)
- TYMS (thymidylate synthetase)
